prednisone
Homo sapiens, DSigDB

Evidence: expression signature from Connectivity Map microarrays

Up in HL60 cells (1):
- SAMSN1 (SAM domain, SH3 domain and nuclear localization signals 1)

Down in MCF7 cells (1):
- HIRA (histone cell cycle regulator)

Up in PC3 cells (6):
TBL1XR1, LOC100653061, SS18, ILF3, GUSBP9, GUSBP3
